# CHMP2B

Organism: Homo sapiens
Source: Harmonizome dataset LINCS L1000 CMAP CRISPR Knockout Consensus Signatures
Set type: gene perturbation
Association: gene-gene associations by differential expression of gene A following perturbation of gene B
Measurement: gene expression by L1000 assay

charged multivesicular body protein 2B. This gene encodes a component of the heteromeric ESCRT-III complex (Endosomal Sorting Complex Required for Transport III) that functions in the recycling or degradation of cell surface receptors. ESCRT-III functions in the concentration and invagination of ubiquitinated endosomal cargos into intralumenal vesicles. The protein encoded by this gene is found as a monomer in the cytosol or as an oligomer in ESCRT-III complexes on endosomal membranes. It is expressed in neurons of all major regions of the brain. Mutations in this gene result in one form of familial frontotemporal lobar degeneration. [provided by RefSeq, Jul 2008] (NCBI Entrez Gene Database, 25978)

Increased expression (250):
MAP7, SLPI, KLK10, ABLIM1, S100A9, NEBL, BAMBI, S100A8, CD59, AQP3, SERPINB5, S100A7, FXYD3, CLTB, ESRP1, S100P, CA2, KLK6, F2RL1, TRIM29, PI3, FABP5, CLIC5, SPRR3, DAXX,
DSG3, TSPAN8, SLC1A1, SLC39A8, PERP, KRT6B, XIC, S100A14, SPRR1A, SCEL, CXCL12, CYB5A, KLK7, HBB, MCL1, HSPA2, STOM, HSPD1, ME2, EMP2, MYO1B, HSBP1, KRT6A, BBOX1, ANXA1,
BAALC, CSTA, SPRR1B, CLDN7, BMP7, HOPX, TXN, LGALS4, CARHSP1, PELI1, FABP1, EIF2S3, KRT23, MAL, GJA1, RAPGEF5, TPD52L1, HSP90AA1, PCK1, DSP, MALL, PSAT1, RCAN1, CEMIP, ACOT13,
ADIRF, H2AC6, ADD3, ALDH5A1, TNFAIP6, RGCC, CXADR, NAB1, SERPINB1, S100A12, IVNS1ABP, MUC2, ITM2C, TRAM1, SMAGP, PPA1, RANBP9, ADM, NPR3, PMP2, KLK8, TM4SF1, BAX, AREG, UQCRC2,
NPM1, KCNJ15, SLC12A2, EIF5A, CDH1, ATF3, TACSTD2, SLC27A2, GPRC5A, SRPX2, ATP5F1C, SLC38A2, IFI27, ETS2, EDN3, RAB11FIP1, OSTF1, AOC1, NEDD9, RMND1, LMO2, SET, TAGLN2, STON1, TMEM59,
CLCA4, AP1S1, B3GNT2, RHCG, KRT5, CXCL14, OLR1, REEP5, DCTN4, BAG1, TFDP1, PTP4A1, SLC4A4, CASP7, TSPAN1, SWAP70, ISG20, TP53I3, ZNF165, RAB25, ADH5, HSD11B2, RPP40, ZMAT3, PLK1,
RCN2, VSNL1, KLF6, SEL1L3, CD34, STX7, SLC17A5, TFG, CXCL8, GMDS, KRT20, CTSD, IRF6, HIGD1A, SCNN1A, EIF5, TPM4, PDLIM2, DNAJA1, AKR1B10, CALML3, ACLY, PEX2, ZG16, ATG5,
ID4, SKAP2, MARCHF5, GLUD2, MME, DSG1, QDPR, MRPL18, FOLR1, TDP2, PEBP1, DEFB1, BEX3, SPINK4, NCK1, CALB1, CEACAM5, EXOC5, GDI2, ABHD5, GPA33, ETHE1, TCP1, MREG, SPINK2,
COX5A, CEACAM7, ELANE, UBE2A, SLC35A5, GLTP, SLC31A2, XBP1, EPCAM, MRPL39, CRELD2, IFNGR1, S100A10, MRPL19, ICA1, STK17A, LMBRD1, MRPL42, ABCA8, RHOH, NMD3, FGFBP1, SELENOT, KRT13, GABPB1,
NDUFA8, ATG3, TCIM, LRRC19, COX6B1, AGPS, MSMO1, LITAF, AGTR1, MAB21L2, RNASET2, MGMT, FABP7, TRIM16, CTTN, SEMA5A, GJB3, RIDA, ALDH7A1, FGF1, TOX, SIRT5, SPRR2B, MACIR, CHMP5

Decreased expression (248):
RPS4Y1, PCP4, MEIS2, NCAM1, PDGFC, KDM5D, DES, SLIT2, MLPH, PDE4A, FBLN1, ZBTB18, TBL1X, TGM2, GNA11, APOD, CKM, NIBAN1, ABCC3, GOLGA8A, COL9A2, RERE, NID1, DEGS1, EIF1AY,
AGR2, IGFBP5, PEG10, BST2, BRD4, DPT, COL4A5, TNNC2, MAGED1, TMSB15A, ACADVL, G0S2, CERK, ARID1A, COCH, SMARCA4, UCP2, NBEA, PDLIM7, NIT1, KANK2, ALDH1A2, PLA1A, MMP2, SOAT1,
PMP22, TARDBP, ACTC1, IDO1, NUMA1, SMTN, KCTD14, RRBP1, NELL2, DCLK1, AKAP8, BCHE, RTN2, NBPF10, SEMA3C, COL6A2, THBS4, TRRAP, ZFP36L1, PAFAH1B1, TMEM158, IGFBP1, UBR4, ABCB6, TGFB1I1,
AKR1B1, ASPN, SRC, ANKRD10, CHKB, CYP1B1, CCL19, DNMT1, RAPSN, APOBEC3G, PTP4A3, SERPINF1, PTN, EFHD2, CTSH, SYNM, NCOA3, FGL2, AMIGO2, TTN, SLC24A3, RAB38, NFIC, CILP, DGKD,
FLNC, GABBR1, RTN3, ADCY2, HNMT, TIMP3, TNS1, COL4A6, GEM, CROCCP2, SLC4A2, CKAP4, PENK, ZCCHC24, PIK3R1, CLGN, GOLM1, PRKCB, TNNI2, ANGEL2, KLHL41, CAMKK2, SKIC2, ZFPM2, ABCC10,
DDX3Y, PLAAT1, P4HTM, MXRA7, CPB1, CXCL9, MRPL12, JAG1, HIC2, MOK, STC1, DPY19L1, LYST, CAMK1, SVIL, ADAM9, OGFOD3, COL15A1, WDR7, NXN, ARG2, SIDT2, XCL1, SETBP1, KLK2,
PLD3, CCL4, RIN2, NISCH, CLASP1, IRS1, PLAAT4, A2M, NAV2, TYK2, NAA40, MMP1, ACTA1, MYL1, ZZEF1, ADAMTS3, HYOU1, IRF4, CCDC92, NAGA, IL2RB, OTUD3, PLIN1, STK25, FAM50A,
ZWINT, CCDC86, COL6A1, LRP1, RXRA, PLCXD1, ING3, ENTREP1, CHRDL1, ESYT1, TGFB1, SPOCK1, STK26, TAX1BP3, TSPAN4, SPEN, IGF1, CCL5, AEBP1, AXL, LEF1, TMX4, TENT4A, SMG7, ZNF266,
CCND2, NKX3-1, BAD, SLC7A8, OSBPL10, RORA, ZBTB16, HAUS3, DEPTOR, DVL3, HSPB6, KCNMB1, TIMP1, SMCHD1, SMARCC2, CST3, DMPK, TTI1, GFOD3P, TLN1, GSDME, VWF, ZNF423, SDC3, LRRC47,
ATG4B, ZSWIM8, SUCO, SYNE3, AGRN, TRIO, ASNS, HLA-DPA1, DGCR8, HDAC9, FSTL1, ARAP1, CREB1, IL10RA, MXRA5, NOTCH2NLA, DMXL2, PKIA, KIF14, ESF1, EXOC7, WWC3, VEGFC

Link: https://ncbi.nlm.nih.gov/gene/25978
